Gene list: CPC020 VCAP 24H-vorinostat-10.0
Species: Homo sapiens
Database: Enrichr library LINCS L1000 Chem Pert
Set type: genes differentially expressed after treatment with a drug or compound
Resource: https://clue.io/

Up-regulated or higher (178):
AASS, ACAD8, ACAT2, ACRV1, ADCYAP1, ADH5, ADRA1A, AGPAT4, AKAP9, AKR1C2, AKR1C3, AKR7A2, ALAS1, ALDH18A1, ALDH3A1, ANGPTL2, ANK1, ANO2, ANP32A, AP1G2, APBA1, APIP, APMAP, APOE, ARF3,
ARHGAP12, ARHGDIA, ARID1A, ASB4, ASCC3, ASPH, ATP2B1, ATP6V0E1, ATRX, AURKA, AURKB, BAP1, BEST2, BIN3-IT1, BMP1, BMP15, BZW1, C11orf71, C6orf62, CACNB2, CALU, CAPN11, CCHCR1, CCNA2, CDC14B,
CDV3, CEP72, CEP85, CERS4, CFH, CHMP6, CHRDL1, CLEC16A, CMAS, CMPK1, COL1A1, COPS7B, CPNE3, CREBBP, CREBZF, CTSS, DDX52, DHRS12, DMTN, DNAH6, DNMT3L, DPF2, DPM3, DR1, DSC2,
DTL, DTX2, EDDM3B, EDEM2, EDEM3, EI24, EIF2D, EIF4ENIF1, ELP4, ENPP1, EPB41L1, EPHA3, EPS8, FAM234B, FAS, FBXO5, FBXO9, FEZ2, FMO5, FOXC2, FOXO4, GADD45A, GHR, GNAI3, GOLGB1,
GSTA3, GTF2E2, H2AX, HDC, HES1, HIGD1B, HLA-DRA, HOXB8, HSPH1, IFNA2, IFT122, IL16, IPO9, ITGB3, ITGB4, JAK3, KAT7, KHDRBS3, KIF3B, LAMA3, LAMB4, LAP3, LDAH, LGALS4, LSM14A,
MAP3K4, MELK, MFF, MIS18A, MRPL33, MRPS12, NFIB, NOTCH1, NOX4, NOX5, NPAS2, NPBWR2, NR2F6, NUP188, NUSAP1, OPRM1, OSM, PDE3B, PIGH, PLXND1, PMP22, PMPCA, PNLIPRP2, POGLUT2, PPP6R1,
PRKCQ, PRPH, PRY, PSMD9, PTK2B, PTPRF, RAB3GAP2, RARB, RASA1, RFC5, SGCB, SLC17A7, SLC2A6, SLCO5A1, SPAG7, ST3GAL6, SYTL2, TBC1D9, TCP11L1, TMEM97, TMT1A, VCAM1, VWA7, WASHC3, WASHC4,
WWC2, XK, ZNF586

Down-regulated or lower (184):
FAM184A, EED, ZC2HC1C, CXCR1, BAD, ADGRB1, TRAPPC6A, HDLBP, ATP5MG, SLF2, AKT1, CD47, GPATCH3, ADGRE3, CCDC93, AKR1C1, ART3, CYP1A1, POLR1HASP, APOO, HR44, GYS1, GLOD4, COL5A1, ACTR5,
HCG4, BTN3A1, CNOT6, DSP, CNPY2, URI1, KARS1, ABHD6, ELK4, APEH, CR2, ENC1, CLCA1, ACTB, EIF3G, P2RY13, DIAPH1, CASP6, BICD2, BLCAP, CEP135, DUSP3, FBLN2, TRIB1, PRP4K,
CDV3, CDKN2A, KCNJ14, NUP210, ATP2A3, ADD3, ARL4C, FERMT2, HILPDA, ACSL5, BMP4, DCAF7, TCEA2, FXYD3, CPSF7, LRCH1, DCAKD, GMIP, ETS2, OXCT1, SMNDC1, CDKN1C, ASGR1, AKR7A3, CDC14A,
MTFR1, TUBB6, KCNJ13, ATRX, DAXX, CRISP3, ELAVL2, ASB1, CASP10, LYRM1, ACSBG1, MICALL1, STXBP1, APOBEC1, ANKRD36BP2, SUPV3L1, G6PC2, GNAS, AURKA, KIFBP, CAMK2G, STAT5B, ZMYM2, CAD, NUP133,
DEGS1, CLSPN, BAZ2A, CROCC, FOXM1, DHTKD1, ITGA4, TRPV6, ARIH1, PTPRK, CD84, BAHD1, ARF1, ANXA2P3, ACVR1, AGRN, ADGRE5, CCL17, BAMBI, DSCC1, ANO3, AMH, CLINT1, TIMM17B, CAMK2B,
MNAT1, NR2C2, NR2E1, NIPSNAP1, LINC00652, VPS72, SLC25A46, ETHE1, CD24, GID8, EFCAB14, ACTR2, GPR161, CLIC3, GK, CYP2D6, CALML3, DMAC2L, MFNG, FBXO11, MYL9, DUSP4, EIF1, C2CD2, EAF2,
CDKN2D, B3GALT1, ARMC8, ARL4A, ZNF839, FGFR2, SHB, HSD17B12, GUCY1A2, APAF1, NT5C, TATDN2, ADAM5, AKAP9, H3C8, AJAP1, MOG, RFX5, MYBL2, CGA, LILRB3, DDX43, AGK, CAPZB, HNRNPL,
OXA1L, CAPN2, DDX3X, CIRSR, DIMT1, KNG1, COL4A3, NUP93, GHITM
